# BRD-K25596713

Organism: Homo sapiens
Source: Harmonizome dataset LINCS L1000 CMAP Chemical Perturbation Consensus Signatures
Set type: small molecule perturbation
Association: gene-small molecule associations by differential expression of gene following small molecule perturbation
Measurement: gene expression by L1000 assay

Increased expression (235):
SRPRA, KCNH6, C9orf78, FAM168A, RNPS1, ZEB2, MRAP, AARS1, P2RY13, PTTG3P, DYNC1LI2, DLGAP5, ARG2, TRIM44, ELF2, THADA, GIMAP4, DPF2, DYRK2, MTCH1, PIK3CD, FUBP3, AOAH, CX3CR1, RAP2B,
MAN2A2, YES1, VCL, RNF4, NEO1, POLD3, DUSP7, FBXL4, TRIB2, NCSTN, BTC, KCNB2, TRIT1, NCAPD3, YOD1, PIK3R4, TXLNA, CDH1, RPA1, ADD1, BEX3, MFSD1, SRPK1, GNA11, RAB1B,
PTP4A2, RBM23, HS3ST3A1, RERGL, CYTIP, ZDHHC7, TTC13, TGOLN2, GABRB3, BTN3A1, PGAP3, GSPT2, LRP8, SSH1, GALNT1, ARID4A, KMT5B, NINJ2, FBXO34, SELENBP1, FASLG, FBXO7, DPAGT1, GALC, PPP4R2,
ANAPC5, DNTTIP2, CISD1, LBH, ENTPD4, ANKS1A, LRAT, RPRD2, GFOD3P, XPOT, ZFYVE26, ERLIN2, RNF8, RTF2, CDK13, SOCS6, VPS35, SERPING1, CDK12, CUTA, CORO2B, THBD, MTHFD1, LRRC15, VPS52,
MAP9, HAS2, JAG1, BAG5, OLFML3, LUC7L2, SMIM7, SLC11A2, ELF4, MARK1, SECISBP2L, NFS1, PRSS8, GMEB2, DHX57, TENM4, RRN3, CCDC186, CCDC81, ABCC10, ERCC6L, BTN3A2, TTC28, PPP2R2A, CASP9,
EXOSC10, SLC37A4, WDR59, RAB22A, M6PR, EPHA2, PARK7, GZMK, AGO1, CST4, TBC1D4, KCTD3, USP32, CYFIP1, CASC3, PICALM, FYN, DDX43, PIP4K2C, SLC25A13, ARHGEF12, ADGRL2, ACAD8, PCYT1B, UPK3A,
PIK3CG, BBS1, ZNF783, MAPRE1, IQCB1, KCNS3, PDZRN4, TCEAL4, TRIM8, AGTPBP1, RAC1, C1S, NACA2, ICAM4, CLEC4A, TOMM70, UTP3, TCL1B, POLA1, KLKB1, SLC22A3, GOLGA8A, TMEM109, PTPRN, THAP12,
URB2, BTN3A3, NID2, PYGL, KEL, STAU1, NAV3, GMPS, E2F3, GLRB, PABPC4, MAP2K1, AUTS2, MBNL1, ENAH, S100A6, VAMP3, SIRAL2, USP6NL, RPS6KC1, DALRD3, CRISPLD2, PDE6B, STS, SNW1,
NUP107, AFG2B, DPYSL4, CCDC25, PIGK, ATXN7, PCDH17, SLITRK3, NABP1, ZCCHC24, SMG8, PTPN22, RP2, PIGG, RERE, HS3ST3B1, CBX7, ALG8, PRKCI, CENPC, KIF2A, LEPROTL1, USP48, SMURF1, PLAGL2,
ST8SIA3, PPM1B, GTF2E2, GZMA, NDRG3, AKAP7, SRSF5, ARIH2, RSF1, ZNF175

Decreased expression (282):
MRPL12, MYCNOS, GPS1, OGDH, POLM, EPHB4, CBX8, NTSR1, VAV2, MAPT, GPR15, CENPX, BCL7C, TPSG1, RAC3, PMVK, FASN, SIRT6, EFNA3, ARHGDIA, ECH1, ABCD1, CETN3, CREB3, ORAI2,
CYTH2, AAAS, IFT22, PEX16, VAMP5, TRABD, KDM4B, BAD, ELP5, TM4SF5, RNH1, EPHB1, GNAI2, BET1L, GUK1, RGCC, ABCB8, GRIN2C, COASY, SMARCB1, SMG9, TRAF4, PRDM12, MXD3, CLCN2,
COX6A2, KDELR1, TMEM259, ANG, PPP5C, UGT2B28, PTK7, POLR2E, H2AC14, DIPK2B, GUCY1B2, TRIM5, SYMPK, ISOC2, PKMYT1, GRK2, SOSTDC1, EGLN3, ADRA2B, RPS6KA4, RAPGEF1, ILK, MT3, COL17A1, PIP5K1A,
CLDN17, BCAS4, PDAP1, IL10RB, PLD2, P4HB, TPRA1, MICAL3, GFUS, MGAT4B, POLD1, PIDD1, MYBPC3, EEF1A2, NEBL, PYCR3, EFNA4, NAA10, ACVRL1, CAV1, BCAP29, DCXR, SNCB, SERHL2, HEMK1,
SLC66A3, ETHE1, ARF5, NOC4L, NBEAL2, EDC3, AP4M1, CIB2, NRBP1, SAMD4B, PML, CT55, AAMP, BRWD1, COL9A3, DHX58, LAMTOR2, ILKAP, EPB41L4A, RHBG, TWF2, SIVA1, PPP4C, CDKL3, PDCD6,
ID3, HAUS7, HDAC11, COQ4, B4GALT7, PXMP2, FRMD4A, PTMS, ZC3H3, NFKBIB, TMED9, SERPINA3, AP1B1, COPE, FDXR, MXD4, TXNL4B, NXPH4, IFNGR2, MZF1, MRPL23, TLK1, ADISSP, KIF25, ABR,
IL22RA1, ARMC7, MYBL2, CRIP2, SH3GLB2, MASP1, MRPS12, KLF6, RAB31, THRB, FBXL6, FMO5, SLC67A1-AS, FOXD1, ELAC1, MAS1, CASZ1, SLC25A22, ZNF428, P2RX2, SLC2A11, ZNF557, PRMT1, RCC1, MMP11,
SLC5A5, STAT2, HRAS, ZFYVE21, SLC12A5, CAPN10, ZNF821, BSG, TOM1L2, THAP4, CCNP, ZNHIT1, DNAJC22, MAGEB2, RORC, LMF2, COQ6, CAMK4, GTF2H4, HILPDA, FANCC, E2F4, LMAN2, ST6GALNAC4, WDR62,
OXLD1, RHOC, MTMR11, AUP1, CHRNA6, COPZ2, NSMF, PMM2, CDX1, FKBP5, ADAM15, CLTB, FHL1, AHCY, ASPSCR1, H2AC13, GRIN1, CNOT3, NOS3, CNTFR, DUSP1, ROR2, SLC22A14, TKFC, MAP3K12,
SIRT7, RAB40C, PSPN, SLC8B1, ZNF219, ACADS, CLDN15, HIF3A, ARHGEF38, PPP1R13L, CDT1, TOMM22, BFSP1, DOK3, GNB2, ATP5F1D, PKD1, TYMP, EHMT1, HEMK2, RAB4B, WNT5A, CACNA1E, DDX51, RWDD2B,
CABIN1, HIPK2, ATP2B3, SNN, BOLA1, BAK1, SPPL2B, ST3GAL2, NUDT2, SIRT4, RMND1, ANGPTL8, MRPS7, KLK15, GCK, PON3, TAF1C, LYL1, HGS, NIT1, ALX4, SLC6A7, ADPRH, HTR1A, PDLIM7,
HSPBP1, L1CAM, INSL5, TESK1, FAM76A, ANGPTL4, POLR2J
